Organism: Homo sapiens
Source: Harmonizome dataset Carcinogenome Chemical Perturbation Carcinogenicity Signatures
Set type: small molecule perturbation
Association: gene-small molecule perturbation associations by differential expression of gene following small molecule perturbation
Measurement: gene expression by L1000 assay

Increased expression (28):
NUDT9 GPER1 RELB UBQLN2 LCN2 DYNLT3 MLLT11 MAP7 P4HTM CSK ABCC5 STK10 EPHA3 LOC122526780 TIMM22 PFKL CHEK2 UFM1 LPAR2 TIAM1 CEBPZ SCRN1 AUP1 TPD52L2 ARGLU1
GPATCH8 NMU RBKS

Decreased expression (26):
LDHD, NT5DC2, IARS2, TRIB3, RGS2, FASTKD5, HERPUD1, ISOC1, DNAJA3, ZMIZ1, GNAS, ZNF586, IDH1, TM9SF3, TLR4, SLC7A5, EIF5, ZNF816, ZFPM2, TRIB1, FIS1, RAP1GAP, KCTD3, SCRIB, TNFSF11,
GLOD4

Gene set: CRCGN010_HEPG2_24H:I12
acetohexamide 0.66 um perturbation at 24 h in HEPG2 (Carcinogenome)
